# Sotalol-6666 uM in DMSO-Rat-Primary rat hepatocytes-1d

Organism: Rattus norvegicus
Source: Enrichr library DrugMatrix
Set type: genes differentially expressed in rat or human cells and tissues after a compound
Resource: https://ntp.niehs.nih.gov/drugmatrix/

Up-regulated or higher (267):
A2m, Abcc2, Abcf1, Acly, Acsl4, Acy1, Adh1c, Adm, Adora3, Alkbh3, Anpep, Anxa5, Ap1ar, Apoa5, Arl8b, Armcx3, Asah1, Asns, Atf3, Atg101, Atic, Atp1b1, Atp1b3, Atp6ap2, Atp6v0b,
Atp6v1a, Atp6v1c1, Atp6v1f, Atp6v1h, Banf1, Bri3, Bzw1, C1qbp, Cad, Canx, Carhsp1, Casp4, Casp7, Ccng1, Cd44, Cd63, Cdc42, Chac1, Chchd4, Chkb, Chmp5, Cisd1, Cks2, Clcc1, Cltc,
Cnih4, Cnn3, Cnot8, Cnppd1, Commd6, Comt, Cox17, Cox5a, Creg1, Creld2, Cstb, Ctsd, Ctsl, Cyp51, Dclre1a, Degs1, Dennd5a, Dgat2, Dnajb9, Dnajc3, Dnase2b, Dnttip2, Dohh, Dot1l, Dpm2,
Dpp7, Dsp, Eif2s1, Eif2s2, Eif4ebp1, Eif5, Eif5b-ps1, Ero1a, Etf1, Fads1, Fads3, Fkbp11, Fkbp1a, Fosl1, G0s2, G6pd, Gadd45a, Gars1, Gem, Glmp, Glod5, Gnai3, Golga4, Gpnmb, Grhpr,
Grn, Gtpbp2, Hadhb, Hbp1, Hbs1l, Herpud1, Hexa, HIAT1, Hikeshi, Hip1r, Hmox1, Hnrnpf, Hsd3b7, Hspa5, Hspa8, Hspb8, Iars1, Idi1, Ifrd1, Jtb, Kcna2, Klf4, Kpna3, Lamp1, Lamp2,
Lamtor1, Lamtor3, Lars1, Lgals3, Litaf, Lmbrd1, LOC690109, Lurap1l, Maml3, Manba, Manf, Map2k1, Mapk6, Mbd3, Mgmt, Minpp1, Mknk1, Mogs, Mrps18b, Msmo1, Mterf4, Mthfd2, Mvd, Ndrg1, Nme2,
Npc2, Npm1, Ntmt1, Nupr1, Osbp, Osbpl9, Oser1, P2ry2, Pacc1, Pdcd2, Pdcd6, Pdia3, Pdia4, Pelo, Pgam1, Pgk1, Pgrmc2, Pitpnb, Plat, Plin3, Plk2, Plpp5, Pmp22, Pmvk, Pole4,
Ppm1a, Ppp1r15a, Psat1, Psma5, Psph, Pttg1ip, Pum3, Rab24, Rab5if, Rab6a, Rack1, Ran, Rbbp6, RGD1563521, RGD1565157, Rheb, Rhog, Rnasek, Rnf10, Rnh1, Rpl10, Rpl10a, Rpl12, Rpl6, Rpp14,
Rps10, Rps15, Rps17, Rps6, Rps8, Rraga, Rsad2, Runx1, Sars1, Sc5d, Sdcbp, Sdf2l1, Secisbp2l, Sephs2, Serp1, Shmt2, Sigmar1, Skap2, Slc16a3, Slc17a5, Slc22a1, Slc2a1, Slc35f5, Slc38a2, Slc3a2,
Sod2, Spns1, Srsf11, Ssx2ip, Stbd1, Stk10, Swi5, Sypl1, Tceal9, Tecpr1, Tes, Timm10, Tmem147, Tmem254, Tmem256, Tmem38b, Tmem43, Tmem50a, Tmod3, Tollip, Tpp1, Tprg1l, Trir, Tsku, Txndc12,
Uap1l1, Ube2b, Ugdh, Vegfb, Vps29, Vps36, Wars1, Wbp2, Wdr45, Xylb, Yae1, Yars1, Ybx1, Ybx3, Ywhah, Zranb2, Zwint

Down-regulated or lower (333):
Abhd2 Acaa1b Acaa2 Acad8 Acadl Acadm Acads Acadvl Acta1 Acta2 Adtrp Auh Agrn Ak3 Akr1a1 Akr1c14 Akr1d1 Akr7a3 Alad Alb Alcam Aldh3a2 Anapc2 Ankrd13c Anp32a
Apcs Apoa1 Apoa2 Apoc1 Apoe Arf4 Arhgap8 Arl6ip5 Armc10 Asgr1 Atp5f1d Atp5mc1 Atp5mc3 Atp5mf Atp5po Avpr1a Azgp1 Baat Bmp1 Bsg Btbd2 C13h1orf115 C3 C4bpa C4bpb
Ca3 Calm3 Cavin3 Ccl2 Ccni Cd1d1 Cd276 Cd302 Cdc50a Cdh1 Cdo1 Cfi Churc1 Cideb Cldn3 Clu Cnp Coa5 Col18a1 Cope Cops9 Copz1 Cp Cpb2 Crot
Cryab Crym Csrp1 Ctnnal1 Cxcl1 Cxcl11 Cxcl16 Cxcl9 Cyb5a Cyp1a2 Cyp2c22 Cyp2c6 Cyp3a18 Dab2ip Ddi2 Decr1 Dhrs1 Dlc1 Dnpep Dpp4 Dstn Dus1l Dusp3 Dynll1 Ebpl
Echdc2 Eci3 Ehd1 Ei24 Enpp3 Ephx1 Ethe1 F10 F5 Fabp1 Fabp7 Fetub Fgb Fth1 Gamt Gbe1 Gc Gclc Gclm Gda Gjb1 Gldc Glul Glyatl2 Gnb1
Gsta2 Gstm1 Gsta3 Gstp1 Gstt3 Gypc Haao Hadh Hao2 Havcr1 Hmgn1 Hnrnpa1 Hnrnpk Hnrnpm Hp Hrg Hsbp1 Hsd17b6 HSD3B Ibsp Iftap Ilk Irf1 Irf7 Itih4 Itm2c
Jun Kank1 Khk Pnp Lage3 Lcat Ldha Ldhd Lhpp LOC100125365 LOC100910973 LOC120101643 LOC685548 Lsr Mal2 Maob Map2k5 Marcksl1 Mcee Med25 Mgat1 Mif Mpnd Mrfap1 Mrpl16
Mrpl32 Mrps12 Mrps16 Msrb1 Mtarc2 Mxd4 Myh9 Naxe Ndufa3 Ndufa5 Ndufb11 Ndufb7 Ndufb8 Ndufs2 Ndufs7 Nedd4 Nfe2l2 Nipsnap1 Nipsnap3a Nlgn2 Nme1 Nme3 Nnt Nrep Oas1k
Orm1 Osgin1 Pah Palm2akap2 Pbld1 Pdlim1 Pfdn5 Pgrmc1 Phlda3 Pigr Pkdcc Pkp2 Plaat3 Plbd2 Pmpca Pon1 Ppfibp1 Ppp1r14a Ppp2cb Prdx1 Prdx2 Prdx4 Prkd3 Proc Prr13
Psmb10 Psmb3 Psmb4 Psmb9 Psmc1 Psmc2 Psme1 Psme2 Ptgr1 Ptpn21 Pts Pyroxd2 Rarres2 Rbp1 Rbpms2 RGD1564906 Rhoc Rida Rnase4 Rnls Rpl23 Rpl32 Rpl39 Rps19 Rps20
Rps3a Rpsa Rras S100a16 Sar1b Sdhb Selenbp1 Selenof Selenoh Selenop Selenow Serpina10 Serpina3c Serpina3m Serpina3n Serpinb9 Serping1 Sert1 Sft2d2 Sh3bgr Shfl Slc22a18 Slc25a3 Slc39a4 Slc40a1
Slc4a4 Smpd1 Sod1 Sorbs2 Sox4 Sparc Spp2 Sptbn1 Srd5a1 Ssr2 St3gal6 Stap2 Stard10 Stx4 Sult1a1 Sumo3 Tagln Tagln2 Tars1 Tcea3 Tcp1 Tgm2 Tm4sf4 Tmed9 Tmem128
Tmem176a Tmem205 Tmem223 Tnip1 Tpt1 Trak2 Trap1 Trim28 Tsen34 Tspan3 Tst Ttyh3 Tubb4b Txn1 Ube2l6 Ube2z Ubl3 Ubl4a Ugp2 UGT1A6 Ugt2b15 Upb1 Uqcrh Urah Use1
Uxt Vmp1 Vps25 Vtn Wdr1 Wfdc2 Zfp36l1
